Organism: Homo sapiens
Source: Harmonizome dataset NIBR DRUG-seq U2OS MoA Box Gene Expression Profiles
Set type: drug perturbation
Association: gene-drug perturbation associations by differential expression of gene following drug perturbation
Measurement: gene expression by RNA-seq

Increased expression (30):
- RPL18A (ribosomal protein L18a)
- KISS1 (KiSS-1 metastasis suppressor)
- CRYAB (crystallin alpha B)
- ATP6V0B (ATPase H+ transporting V0 subunit b)
- MYL2 (myosin light chain 2)
- TGM2 (transglutaminase 2)
- ERG28 (ergosterol biosynthesis 28 homolog)
- SCD (stearoyl-CoA desaturase)
- TNNI3 (troponin I3, cardiac type)
- ATP5MF (ATP synthase membrane subunit f)
- SCARA3 (scavenger receptor class A member 3)
- FDFT1 (farnesyl-diphosphate farnesyltransferase 1)
- HDAC5 (histone deacetylase 5)
- FDPS (farnesyl diphosphate synthase)
- FKBP1A (FKBP prolyl isomerase 1A)
- C19orf33 (chromosome 19 open reading frame 33)
- ALPL (alkaline phosphatase, biomineralization associated)
- TIMP1 (TIMP metallopeptidase inhibitor 1)
- NT5DC2 (5'-nucleotidase domain containing 2)
- ZMPSTE24 (zinc metallopeptidase STE24)
- LSM7 (LSM7 homolog, U6 small nuclear RNA and mRNA degradation associated)
- RPL35 (ribosomal protein L35)
- STOML2 (stomatin like 2)
- TRAP1 (TNF receptor associated protein 1)
- RPL13A (ribosomal protein L13a)
- DHCR7 (7-dehydrocholesterol reductase)
- IFITM3 (interferon induced transmembrane protein 3)
- TMEM160 (transmembrane protein 160)
- ID3 (inhibitor of DNA binding 3)
- LACC1 (laccase domain multifunctional purine nucleosidase 1)

Decreased expression (7):
DHRS2 TSLIG1 CANT1 CCND2 CALB2 CCT8 ZER1

Gene set: BE-74-SX40_10uM
Dose=10uM, 2-(4-Piperidinopropoxyphenyl)-7-methylimidazo[1,2-a]pyridine, HRH3 antagonist targeting HRH3 (Novartis, 10291489)
Link: https://pubchem.ncbi.nlm.nih.gov/compound/10291489
